Gene list: CRCGN014_HEPG2_24H:M02
Species: Homo sapiens
Database: Harmonizome dataset Carcinogenome Chemical Perturbation Carcinogenicity Signatures
Description: triphenyl phosphate 39.8 um perturbation at 24 h in HEPG2 (Carcinogenome)
Set type: small molecule perturbation
Association: gene-small molecule perturbation associations by differential expression of gene following small molecule perturbation
Measurement: gene expression by L1000 assay

Increased expression (38):
LCN2 STIMATE CDC45 SQOR ADRB2 MINDY1 MLLT11 ATP11B RFNG HERC6 EGF ZFP36 INPP1 AXIN1 MVP VAT1 CNPY3 CCP110 CYCS PHKA1 SQSTM1 EIF4EBP1 PIP4K2B PLOD3 KLHL9
ITGB5 STAP2 HDLBP MTERF3 NOSIP KCNK1 SRC DDIT4 TIMP2 SCRN1 TXNRD1 NXN SLC1A4

Decreased expression (59):
SLC35F2, FASTKD5, CDC20, CCNB1, DHRS7, NLRP2B, CDC25B, CDK1, UBE2C, THAP11, PCCB, MELK, CCNA2, TOP2A, IARS2, NRIP1, PLK1, TLR4, CHMP4B, RFC2, DNAJA3, NGRN, ARID5B, SUV39H1, POLE2,
HAT1, LDHD, MYBL2, BIRC5, DNMT1, AURKB, ITGAE, ZNF83, POLR1A, HAVCR1, ZMIZ1, ACTL7A, MRPL39, PSRC1, DLGAP5, MRTFB, SNX11, SMC4, CCNF, SYNGR4, ITFG1, PLEKHJ1, LBR, VRK1, SPDL1,
BUB1B, MAP4K1, NFKBIA, DEPDC1, TNK1, YKT6, IL33, NUP37, P2RY14
